Organism: Homo sapiens
Source: Enrichr library LINCS L1000 Chem Pert
Set type: genes differentially expressed after treatment with a drug or compound
Resource: https://clue.io/

Up-regulated or higher (200):
MAGEB2, DUSP1, BHMT2, PPIL2, CEP72, MAP3K4, GRTP1, DYNC1LI1, TMEM230, CALCRL, HES1, FIS1, PLEKHJ1, EDEM2, APMAP, LCOR, AP1G2, GNAI3, EXOC7, VWA7, DNASE1L3, PRKCQ, ARHGAP35, AMDHD2, C11orf71,
EPHA3, TCP10L3, AMZ2, ZNF586, HTRA2, ANGEL2, GSTM1, CCDC59, FOSL2, RPS6KA1, DNMT3L, TJP1, AGPAT1, APIP, ARHGAP33, GABRA6, DRD1, DDX52, STK10, GALNT3, KAT7, RASA1, ADAMTS7, ISOC1, ALOX15B,
PLXND1, ALCAM, GPAA1, IL1R1, CCR1, GTSE1, ATAD2, CDKN2A, CPNE6, DICER1, ETV2, NRG1, AMT, C1QB, CD1B, ABCA5, BEST2, EPS8L1, TMEM97, ALAD, SPAG7, APLP1, TEDC2, EDA, RETREG2,
CACNA1D, NFIB, POGLUT2, CCKBR, NUDCD3, NABP1, BNC2, PRCP, DPM2, STUM, PTPRF, ARHGAP28, DHX32, C1orf35, CMPK1, GADD45A, ASAP3, ACOX3, HLA-DRA, HNF4G, ALAS1, CACNG5, C10orf95, DST, CCNA1,
CXCL3, LAMA3, CDKN1C, CD8B, FRS2, IGFBP1, CDC14B, DCHS2, ANXA2, CCR9, LDAH, PTPN21, ENPP1, ABCA6, DMTN, GDPD5, ACKR4, CPNE3, FXYD5, CA5BP1, THAP12, ESRRA, KIF15, AP3S2, CCDC144A,
LAP3, APLNR, DHRS12, FAS, EGFR, EN1, KIR3DL1, ETAA1, PLS1, WASHC3, ARID1A, APOE, CRH, ALDH7A1, CREM, IGFBP2, COQ8A, ARPP19, CCNA2, DNAH3, ALDH18A1, ADH5, ACRV1, ADCK2, EXOG,
APBB2, ERBB3, FOXO4, EIF2D, CD1A, CLASP2, CELSR3, ALMS1, CASQ2, BZW1, AURKA, PRY, SLC35F6, ARF3, GNAQ, NPY, CBFA2T2, C6orf120, AHCYL2, TAF7L, CA12, ARHGEF18, PDIA6, KHDRBS3, FBXL14,
ACADL, C9orf40, GOLGA1, PPIG, NOTCH1, GLI2, PAGR1, GHR, EPB41L1, ALOX15, GM2A, NPM1, ATP6V0A2, APOOL, F7, CHRDL1, ESYT1, P4HTM, ADIPOR1, BAP1, CD93, ARL4C, DCLK1, CAPN9, CHIT1

Down-regulated or lower (134):
BAZ2A, OXA1L, EIF3G, UBE2L6, AURKA, CDC14A, NOSIP, APOBEC1, ANXA2P3, AKT1, RBM48, CDKN2D, GPR161, HLA-DMA, MYL9, CHD3, DIMT1, GLRX2, COMT, PCLAF, HFE, GAPDH, JMJD6, PDE4DIP, CLIC3,
SMNDC1, CTRL, GART, NUP210, ACTR2, KARS1, KLHL27, TRMT5, ZNF10, BECN1, FMO2, STC1, CROCC, BRD3OS, AUH, HNRNPH2, CACNA1I, DBI, MMP2, EHD2, DBP, MYO1F, ATP6V0D1, CCDC88A, ATP5MG,
KDELR2, ARHGEF40, CASP3, ELK4, TUBB6, ACSBG1, INF2, ING1, KRIT1, ADGRA2, RERE, PRDM5, ASMT, MOG, HILPDA, ARID4B, UBE3C, DEGS1, CYP2A7P1, GUF1, NPAS1, GGCX, TMCO1, HRH3, AOX1,
FHL1, DNAJC4, TAP2, ATXN1, PCM1, LYRM1, ASGR1, EID1, DKK4, MAGI1, BPHL, NUP93, REEP5, ASB1, AFF1, BBIP1, LRP10, APAF1, CLCNKB, CDV3, SHB, NUP133, GUCA2A, KCNJ14, EIF4G1,
INVS, LINC01565, RFX5, FERMT2, COA1, VPS72, P2RY13, CSPG5, HUNK, NPR2, IL6, PRDX6, KCNJ12, NRP1, CDHR5, DSP, DFFA, PAFAH1B1, PIGK, CASP6, COL5A1, CLCA1, DCAF11, TRAPPC6A, PRR15L,
TM2D3, ACTR5, CAMK2G, DMAC2L, ENOSF1, DAXX, KCNJ13, H2AC8, DDX4

Gene list: CPC008 VCAP 6H-vorinostat-10.0
